Organism: Mus musculus (genes given as human orthologs)
Source: ChEA3 benchmark signatures
Content: genes that go down after a single transcription factor is knocked out, knocked down or overexpressed (GEO study)

Genes (240):
EPGN, ARHGEF11, NUAK1, CEP55, NDC80, HOXA5, STIL, OVGP1, HACD1, PROCA1, ABRA, DYRK3, CHAT, TYROBP, PDLIM4, TMEM74B, ZBTB45, IFITM1, CAPRIN2, CRTAP, DNTT, RBAKDN, TNF, HYAL1, ALDH3B1,
B3GNT2, TIMELESS, SOWAHA, ENKD1, PRR11, PRICKLE1, CENPI, SAT2, DYNC2H1, FAM110A, CDK14, LMOD3, MX2, NEB, SHISA2, PPP1R3B, POU4F1, PSRC1, LIF, CDC6, IFIT1, IGFBP1, RUMY1, KRT39, CDC25C,
OSCP1, PLEKHA6, TLCD1, AIF1, IRAK2, CD83, ORAI3, PALM2AKAP2, CENPF, CCDC175, BPNT1, TTK, CYP2R1, CXCL10, IFIT3, ACVR2A, PYGL, SFRP2, CHST14, SCGN, TRAF4, CTNND2, GABRA5, DSTYK, CCRL2,
WNK3, SERPINE2, POGLUT3, POLE, GSTA4, SHCBP1, ITGA1, MCM10, KIF11, BCAT1, ELDR, GZMA, VSIG2, PPIC, FGF8, DEFB103A, AIM2, HSPA1A, EPPK1, MGMT, GTSE1, AK7, AICDA, KNTC1, CTSL,
TRANK1, MREG, GAS2L3, KIF4A, PIMREG, TFEC, CCNB2, CCN6, HSPB1, LIX1, JAGN1, CDKN3, TMIE, MORN2, CLDN16, CDKN1A, ADGB, DRC1, CENPE, BMP2, CDCA5, METTL27, PRPF18, ATOH1, KLHL12,
NIPAL1, IGFBP4, ALG9, C1QB, UHRF1, MRO, MMP3, CARNS1, TSHZ3, FGF9, TEAD1, E2F7, ANKLE1, PPARG, SPATA33, NCAPH, ESM1, FKBP4, GAP43, SLC22A2, SPIN4, TRIP13, OASL, MELK, OMD,
HPSE, CXCL2, SLC6A19, KNL1, NEURL1B, KIF15, DYNLT2B, CDCA7, ESYT3, BAG3, FAM124B, UBE2T, PHLDA3, NLRX1, CYLC1, AURKB, RPL39L, CYB5R1, TLCD5, CAPSL, BCL2, STYK1, CADPS2, COCH, HSPA1B,
TSPOAP1, SYNE3, CRHBP, COL2A1, LAD1, MYL10, SPDL1, JPT2, PSD2, ZFP90, RNPEP, CERK, SLC10A3, CSF2, NPAS2, CYP2S1, ZIC2, PDCD1, SLC7A3, ST6GALNAC3, CLEC4D, ASPM, BTG2, ISG15, HSPA2,
HAVCR2, LIN7A, GPR15, GZMB, MBLAC1, PLEK2, AMACR, SPACA7, MYO3A, BRIP1, RBM20, METRNL, FGGY, TRNP1, GPSM2, GAS2, PSPN, TNFSF4, HMGA2, STARD6, TOP3A, SQOR, RAD54B, POLR3G, CLSPN,
PBK, SALL4, CPM, MAGEA3, KCNA4, PTGIR, KRTDAP, NCAPG2, ACYP2, CCDC112, NFKBID, SKA3, SPC24, ESPL1, GPX8

Experiment: EGR2 KD MOUSE GSE53388 CREEDSID GENE 2292 DOWN
